Set: Jurkat Samples Tal1 Complex GSE97513 6
Species: Homo sapiens
Database: Enrichr library RNAseq Automatic GEO Signatures Human
Study: GSE97513
Set type: genes differentially expressed between conditions of a GEO RNA-seq study

Up-regulated or higher (250):
ABCB6, ACAP3, ACER2, ADGRE5, ADGRG1, AHNAK, ANKRD30BL, AP2S1, APBB3, ARAF, ARC, ARHGAP33, ARL2, ATG16L1, ATG4D, ATOSB, ATP5MC1, ATP6V0A1, AZIN2, BAIAP2, BBC3, BCAT2, BCL2L12, BEX1, BIRC5,
BST2, BTG1, BTG2, CAMKK1, CANT1, CCDC6, CCNQ, CD4, CDC25B, CDCA2, CDK16, CDK8, CDKN2C, CDKN2D, CDKN3, CEBPB, CHAC1, CHCHD10, CIAPIN1, CIB1, CIMIP2A, CITED2, CLTC, COL11A2, COL12A1,
CPTP, CSKMT, CTNND1, CTSW, CTTN, CYBRD1, CYP2E1, DCAF16, DCHS1, DDIT3, DDIT4, DEK, DEPP1, DISP3, DMAC1, DNMT3B, DPEP2, DPP9, DUSP1, DYNC1LI2, DYNLT1, EGR1, EID1, EMP3, ENDOG,
EPB41L4B, ERBB3, FLT3LG, FNDC3A, FOS, FOSB, FSCN1, FTL, FZD6, GADD45B, GADD45G, GCH1, GCHFR, GNAI2, GRINA, GRK2, H4C15, HCG4P5, HERC2P2, HES4, HEXIM1, HLA-DOB, HMGN4, HSPA1B, HSPA2,
HSPA4L, HSPB1, ID1, ID2, ID3, IER2, IER3, IER5, IER5L, IFITM1, IFRD1, IGSF9, ING1, INPP5A, ITPK1, JPT1, JSRP1, JUN, JUNB, JUND, KCTD2, KDELR2, KIF18B, KIF5B, KLF2,
KLF4, KLHL15, KMT2B, KMT5A, KMT5C, LAPTM4A, LARP4, LENG8, LSM12, MAFA, MAFB, MAFF, MAP3K11, MAP3K3, MAPK8IP3, MBNL1, MEX3D, MKRN1, MRPL58, MT1X, MTHFD2, MXD3, MYCL, MYLIP, NEURL1B,
NEURL4, NME1-NME2, NPPC, NPR2, NPTN, NR2F6, NR4A1, NUCKS1, NUP58, NUSAP1, NXF1, OAZ1, OGA, OIP5, ORAI3, P2RX1, PAFAH1B2, PAK4, PGAP6, PIDD1, PILRB, PIM2, PIMREG, PITHD1, PKD1P1,
PKMYT1, PLXNB2, PNKP, PNP, POLR2A, POLR2J4, PPP1R15A, PPP2CB, PRC1, PRELID1, PSAP, PSMD10, PSPC1, PTBP2, PTMS, RAB12, RAB26, RAB40C, RACGAP1, RASD1, RBM14-RBM4, REXO1, RGS16, RGS2, RHOB,
RND1, RP1-152L7.5, RP11-206L10.2, RP11-727F15.14, RP11-864I4.1, RRM2, SAT1, SEMA7A, SEPTIN7, SERPINH1, SETD7, SGK1, SH3BP5, SKI, SLC12A7, SLC16A3, SLC1A6, SLC7A5P1, SMTN, SNAI1, SOCS1, STAG3L5P, STRA13, SUMO3, TGFB1,
TMC5, TMEM203, TMEM63B, TNFRSF10A, TNFRSF4, TNFSF9, TNRC6A, TOB1, TOMM34, TOP2A, TPH2, TRNP1, TROAP, TSPYL2, U47924.6, UBE2C, UBE2S, UNKL, VAMP2, VAMP3, VIPR2, YBX2, ZFP36, ZNF367, ZNF778

Down-regulated or lower (250):
ABRACL, ABTB3, ADAMTS1, ADCYAP1, AFF1, AFF3, AKR1B1, ALCAM, ALDH1A2, AMMECR1, ANAPC15, ANO5, ANXA1, ARHGAP25, ARHGAP35, ARID2, ARID5B, ARL4C, ARPC2, ASB13, ATP6V1E2, ATP9A, B3GALNT2, BCAT1, BCL2,
C5orf15, C6orf89, CABCOCO1, CCDC117, CCNG1, CCR2, CD1A, CD1B, CD1C, CD1E, CD226, CD38, CD53, CD84, CD96, CDC7, CDK6, CENPE, CEP128, CERKL, CHD1L, CILK1, CLASP2, CMAHP, CMPK2,
CNR2, COCH, COQ9, CRK, CRYBG1, CSMD1, DCTN1, DNTT, DPYD, DSG2, E2F5, EDEM1, EIF3E, ENOPH1, EPHX2, ERAP2, ETV5, ETV6, FAM117B, FAM120A, FAM234A, FAM78B, FDPS, FHL1, FKTN,
FXYD2, FYB1, GATAD2A, GIMAP1, GIMAP2, GIMAP4, GLDC, GVINP1, GZMA, H6PD, HERC5, HIVEP2, HLA-B, HLA-E, HPS4, HSP90AB1, IGF2BP1, IGLL1, IKZF1, IKZF2, IL2RG, IL7R, IPO8, IQGAP2, ITGA1,
ITGA4, ITGB3, KDM5B, KDM7A, KICS2, KIF1C, KLHL23, KRT1, KTN1, LAMP3, LDC1P, LEPR, LPXN, MAPKAPK3, MAPRE1, MBNL3, MFN1, MLEC, MOB1B, MR1, MYO1B, MYO7B, NCOA3, NDC1, NETO2,
NIPSNAP3A, NLN, NMI, NR3C1, NT5DC1, NUDT3, NXPE3, OAS3, OPN3, OR10R2, P2RY8, PALD1, PALM2AKAP2, PANX1, PAQR8, PARP11, PDCD2, PELI2, PEX5L, PEX6, PIK3CA, PLCH1, PNPO, POLR2C, POLR3G,
PPM1E, PPM1F, PPM1H, PRKCE, PRKG2, PRRC1, PSMB10, PTPN3, PTPRC, PTPRK, R3HDM2, RAB3IP, RAG1, RCSD1, RFC5, RFX5, RGPD1, RGPD2, RIGI, RNF144A, RNF20, RP4-800G7.2, RPAP3, RPL22L1, RPL26,
RPS4X, RSAD2, RUNX2, RUSF1, SATB1, SCD, SCN3A, SELENOI, SELL, SELP, SENP2, SERPINB8, SET, SFMBT2, SFT2D2, SGPP1, SIPA1L2, SLAMF6, SLC25A15, SLC30A9, SLC45A3, SLFN5, SMARCC1, SNTB1, SRD5A3,
SRSF1, SSRP1, ST6GAL1, ST8SIA4, STAMBPL1, STARD3NL, STAT3, STAU2, STOX1, STRAP, STS, SURF6, TAF9B, TATDN3, TBC1D4, TBC1D5, TENT5C, TESPA1, TIMM10, TM7SF3, TMBIM4, TMEM123, TMX4, TNFSF4, TRBC1,
TRBV12-3, TRIB2, TRIM44, TRMT10A, TSHR, TSPAN2, TTC28, TTC33, UBQLN1, UGP2, USO1, VANGL1, VIM, WBP11, WDR77, XPNPEP2, YWHAZ, ZC4H2, ZFP90, ZNF37A, ZNF395, ZNF480, ZNF518B, ZNF558, ZNF790
